Organism: Homo sapiens
Source: Harmonizome dataset LINCS L1000 CMAP Signatures of Differentially Expressed Genes for Small Molecules
Set type: small molecule perturbation
Association: gene-small molecule associations by differential expression of gene following small molecule perturbation
Measurement: gene expression by L1000 assay

Increased expression (36):
- 1060P11.3
- AKR1B10 (aldo-keto reductase family 1 member B10)
- ALDH1A1 (aldehyde dehydrogenase 1 family member A1)
- ANXA5 (annexin A5)
- APOD (apolipoprotein D)
- AREG (amphiregulin)
- ARHGEF2 (Rho/Rac guanine nucleotide exchange factor 2)
- ASPH (aspartate beta-hydroxylase)
- BMP2 (bone morphogenetic protein 2)
- BTG1 (BTG anti-proliferation factor 1)
- CD55 (CD55 molecule (Cromer blood group))
- CRYBG1 (crystallin beta-gamma domain containing 1)
- CSGALNACT1 (chondroitin sulfate N-acetylgalactosaminyltransferase 1)
- CST3 (cystatin C)
- DCUN1D4 (defective in cullin neddylation 1 domain containing 4)
- DUSP5 (dual specificity phosphatase 5)
- EPS8 (EGFR pathway substrate 8, signaling adaptor)
- ERBB3 (erb-b2 receptor tyrosine kinase 3)
- F3 (coagulation factor III, tissue factor)
- GPX3 (glutathione peroxidase 3)
- ITGA6 (integrin subunit alpha 6)
- MAFF (MAF bZIP transcription factor F)
- MBNL2 (muscleblind like splicing regulator 2)
- NET1 (neuroepithelial cell transforming 1)
- PLAT (plasminogen activator, tissue type)
- PRKCD (protein kinase C delta)
- PTGS2 (prostaglandin-endoperoxide synthase 2)
- RAB11FIP1 (RAB11 family interacting protein 1)
- RNASE1 (ribonuclease A family member 1, pancreatic)
- SMAGP (small cell adhesion glycoprotein)
- SOX9 (SRY-box transcription factor 9)
- TFPI (tissue factor pathway inhibitor)
- TM4SF1 (transmembrane 4 L six family member 1)
- TOB1 (transducer of ERBB2, 1)
- TRIB1 (tribbles pseudokinase 1)
- TSC22D1 (TSC22 domain family member 1)

Decreased expression (33):
HES1, CSRP2, TMEM158, LUM, ITGA4, DIPK1A, SRD5A1, TUBB2B, IGLL3P, PRUNE2, CEP15, CALD1, GUSBP11, BEX3, MOXD1, BEX1, SNX7, IFIT1, INA, RRAGD, LOXL1, PRKAR2B, PLS3, HLA-DQB1, ROBO1,
IGL, SULF1, ASS1, MEIS2, RAB31, THBS2, WT1, SLPI

Gene set: BRD-K80431395_-666_HT29_6.0_h_10.0_um
